Gene set: FDCSP
Species: Homo sapiens
Database: Harmonizome dataset LINCS L1000 CMAP CRISPR Knockout Consensus Signatures
Description: follicular dendritic cell secreted protein (NCBI Entrez Gene Database, 260436)
Link: https://ncbi.nlm.nih.gov/gene/260436
Set type: gene perturbation
Association: gene-gene associations by differential expression of gene A following perturbation of gene B
Measurement: gene expression by L1000 assay

Increased expression (250):
LTF CSGALNACT1 S100A8 OLFM4 MMP9 MMP12 CD58 HMGCS1 TST NUSAP1 PI3 TRIB2 LEF1 IL7R PRPS1 DCXR CXCL9 GLUL SORD LYZ GREM1 ACD PRDX2 ID4 DLGAP5
SLC6A8 S100A9 SLC25A13 RAB4A UTP14A KIF20A TNC GCHFR HMBS IGFBP2 SLC4A4 HSD17B8 CDC42 FST SERPINB1 IL2RG SPAG5 GSTM3 RFC5 SDF2L1 TRIM29 GAS1 CCNB2 APOC3 SDC3
SLC25A14 FBLN1 PSRC1 MYB ID3 AURKA LEPR NHERF1 TFF1 SLC25A15 NID2 TMSB15A PBK PXMP2 PRPF4 CETN2 PIN1 COMMD3 HHEX SERPINE2 CMPK1 LTBP1 RRM2 TIMP3 EIF5A
CSRP2 SKP2 RXRA CD2 TMEM106C LCN2 NQO2 PRIM1 FLOT2 PLVAP NTRK2 BIRC5 DYNLT1 HMMR MSRA LCP2 ADD3 NTS NEK2 MARCKSL1 CHMP4A VAMP7 TMEM187 CERK ITGAE
TRAPPC3 CLC PLAU RNASEH2A OXA1L HMGN4 SLC39A14 MSRB2 AGL RLIG1 SHCBP1 UBE2C EPHX2 CCDC85B SCO2 AIFM1 PSME1 CLEC10A TAF15 GZMK MMD OIP5 NPRL2 ERI2 G3BP1
CIB1 RGS10 PTTG1 APOBEC3B BIRC3 MAPT H2AZ2 CDK11A BLTP2 EIF2S1 ANXA3 VAMP8 SRM TCN1 CENPX KCTD15 CRYL1 RAD23B GAL ZBTB18 PCSK6 ARID4A METRN KIF23 CHI3L1
ANGPTL2 SRPRB ALDOB IGFBP5 COG2 KHK TSPAN4 CKAP2 INHBB F12 ALDH1A3 MARCKS FTO PSMD10 MAFB FGFR3 KRT15 SREBF1 BTN3A1 BBOX1 ID1 SDC1 TRMT5 SPC25 HEPH
SPINT2 GALNT3 DEPTOR CNN1 PPP2R5A ENDOG ATP5MC1 AMD1 KIF1B PRG2 TOMM22 LIMA1 NUDT4 ALDH18A1 PIMREG EPHA1 RCAN1 KAZN EFNB2 IFRD2 ACTN1 RSBN1 PCYOX1L LMNB1 SUMO3
AKR7A2 FCGR2B ZNF593 ELOVL6 SIRT3 CDHR5 PRMT5 MAD2L1 WIPF1 CCDC92 UTP18 MS4A6A TMT1A YIF1A TIMM9 DHRS3 DENND1A ASB13 NACC2 NOL11 CLEC11A AKR1A1 STC1 SERPINB5 ACOX2
DEFA4 MLXIP GCAT FBXL15 TMEM267 PLXNA1 SERPINB6 MAN1A2 CSTA CHKB LAGE3 KRT5 HIC2 LYL1 SDHAF3 SNCAIP SMAD6 NFIC RAB33A TBC1D31 CDA EMC9 CDK1 DLEU1 KIF18B

Decreased expression (250):
GNAS IFI27 IFI44L SPINK1 MX1 TFPI2 PCNA SNAP25 PEG3 HOPX RNPS1 CHGB EMX2 ACSL1 RPS4Y1 TGFBR3 SCG5 ABCA8 ADH1B QPCT HLA-A PNMA2 GABARAPL1 MX2 OAS1
TAC1 SFTPB IFI44 IFIT1 S100A10 SFTPA2 ACSL5 ADGRG2 CADM1 YBX3 AKR1C2 GNG11 TNNC1 WIF1 SELENOP RFTN1 APOD HLA-B TENT5A PELI1 SECISBP2L JMJD1C OAS2 CLIC5 PCSK1
SCNN1A PGC PTGIS IFI16 EIF1AY SPINK2 DYNLL1 FGG CD36 HSPA8 FBXW7 ELF5 RBMS1 CYP4B1 CALB1 TRIM22 NFATC3 IFI6 SCAF4 KDM5D SPOCK1 STAT6 USP6NL NPIPB3 GRIA2
TNFRSF1A REV3L FOXO1 ENPP2 HMOX1 GLIPR1 SCGB1A1 CCL20 ISG15 OAS3 RGS5 RORA ZFP36 CMAHP BEX1 DHRS2 KIF5B SP100 FBXW12 IFIT3 NDRG4 DAPK1 UXT EGFL6 NRCAM
SWAP70 RAB11FIP1 PODXL LAMP3 ATP1B3 MEG3 PPP1R15A ZBTB38 SYNE1 IL1R1 DKK2 IGF1 HERC6 ATP5F1E GADD45A PDZD2 MAGED1 PRUNE2 PAM AKR1C1 LY6E SV2B MBNL2 NTAN1 TLR4
KLF6 ZBTB20 NKX2-1 DDX3Y UBE2L6 PMAIP1 BCAT1 RUFY3 MYBPC1 ZNF43 SLC34A2 LGR5 A2M SFTPC UCHL1 HOXB2 CXADR CRYAB MVP SFTPD CDO1 HOMER1 GUSBP3 KCTD12 PLAGL1
MMP7 RBPJ SERPINA5 HSPB8 TCIM INAVA TCTA GATA6 HEATR1 ZNF12 ZNF160 MBOAT7 FGF9 CALCA SERPINB2 LMNA PCP4 DRAM1 DNAJB2 OPTN LOC105375355 C2CD5 GALNT12 KLF3-AS1 IFIH1
MAP1LC3B ZNF83 PHACTR2 LGALS8 RTN4 IRS2 KDM5A MEOX2 LAMB1 DCLK1 ATP8A1 ANKRD10 DAAM1 HIPK3 RPH3AL SCGB2A1 OXTR KRT7 NOTCH2NLA EGR2 FNDC3B ABCB1 CTSA GSAP LPXN
AHCYL2 ANXA4 MGP VGLL4 SASH1 AKR1C3 DHDDS GPC3 SERPINA1 SV2C RSAD2 BLNK POSTN MAP3K7CL ZNF536 OGN AQP3 SPIB IDH3B PLD3 ABCA3 BIN1 GULP1 ATP1A2 CAPN6
HERC5 IL33R ZNF281 EPB41L3 PNOC TIMP1 MN1 NPTN TRIB3 DUSP5 BPIFA1 CD52 ATP8B1 PON3 MEN1 PKD1P1 CYB5R2 DCHS1 RELN DKK1 HAUS2 FGB PEG10 KLHL41 PAPSS2
